Gene set: geldanamycin-1066
Species: Homo sapiens
Database: Harmonizome dataset CMAP Signatures of Differentially Expressed Genes for Small Molecules
Set type: small molecule perturbation
Association: gene-small molecule associations by differential expression of gene following small molecule perturbation
Measurement: gene expression by microarray

Increased expression (100):
HSPA13 FNDC3A HNRNPD SLC7A11 HSD17B7 CAP2 LPIN1 CREB3L2 EAF2 SLC7A1 RSRC2 DNAJA1 BET1 ULBP2 CALR HERPUD1 ZMYND8 P4HA2 MLLT11 TES SDF2L1 ARFGAP3 CTH ZNF165 ARMCX3
CDC6 FKBP14 DNAJC3 CHORDC1 AKAP17A ATP8B2 CSRP2 DNAJB9 PRRC1 BAG2 HMOX1 ASNS HSPA6 DDIT4 MBNL2 GTF3C3 SEC24D CRELD2 LDLR LZTFL1 RRBP1 SNAP23 HSP90B1 BAG3 HSPA1A
WIPI1 HYOU1 ALOX12P2 HSPA4L MT1F GLRX RNASE4 FNDC3B WFS1 PRSS16 RHOQ GFPT1 HTATIP2 HMGCR ARMCX1 CCNG2 ABHD4 DDIT3 DNAJB4 MYDGF NUCB2 CDK2AP2 PPID TRIM2 TSPYL2
DHRS2 TMEM41B DNAJC12 SH3BGR SERPINH1 CLK4 ZNF227 TMEM50B BTN2A2 MANF PPP4R3B HSPH1 FGFR2 HSPA5 SERP1 SETX FKBP11 ARG2 SMCO4 PEX26 SEL1L PDIA4 TUBA4A SLC1A4 DNAJB1

Decreased expression (100):
- ACKR3 (atypical chemokine receptor 3)
- ALG6 (ALG6 alpha-1,3-glucosyltransferase)
- ANKEF1 (ankyrin repeat and EF-hand domain containing 1)
- ANKRD36B (ankyrin repeat domain 36B)
- AOPEP (aminopeptidase O (putative))
- APPL1 (adaptor protein, phosphotyrosine interacting with PH domain and leucine zipper 1)
- BAMBI (BMP and activin membrane bound inhibitor)
- BAZ1A (bromodomain adjacent to zinc finger domain 1A)
- BTBD3 (BTB domain containing 3)
- CCNE1 (cyclin E1)
- CDIPT (CDP-diacylglycerol--inositol 3-phosphatidyltransferase)
- CNNM3 (cyclin and CBS domain divalent metal cation transport mediator 3)
- CPTP (ceramide-1-phosphate transfer protein)
- CSTF3 (cleavage stimulation factor subunit 3)
- DBR1 (debranching RNA lariats 1)
- DIP2A (DIP2 acetate--CoA ligase A)
- DNA2 (DNA replication helicase/nuclease 2)
- DNAJC22 (DnaJ heat shock protein family (Hsp40) member C22)
- E2F8 (E2F transcription factor 8)
- EGR3 (early growth response 3)
- ERF (ETS2 repressor factor)
- ESRP2 (epithelial splicing regulatory protein 2)
- FAM86B1 (family with sequence similarity 86 member B1 (gene/pseudogene))
- FANCL (FA complementation group L)
- FASTKD1 (FASTK mitochondrial RNA regulator 1)
- FCHSD2 (FCH and double SH3 domains 2)
- GPRC5C (G protein-coupled receptor class C group 5 member C)
- HYAL2 (hyaluronidase 2)
- ID1 (inhibitor of DNA binding 1)
- IER2 (immediate early response 2)
- IRX5 (iroquois homeobox 5)
- KATNBL1 (katanin regulatory subunit B1 like 1)
- KLF10 (KLF transcription factor 10)
- KRCC1 (lysine rich coiled-coil 1)
- LAMA5 (laminin subunit alpha 5)
- LIAS (lipoic acid synthetase)
- LRFN4 (leucine rich repeat and fibronectin type III domain containing 4)
- MANSC1 (MANSC domain containing 1)
- MAP3K11 (mitogen-activated protein kinase kinase kinase 11)
- MAP3K3 (mitogen-activated protein kinase kinase kinase 3)
- MEX3C (mex-3 RNA binding family member C)
- MINDY3 (MINDY lysine 48 deubiquitinase 3)
- MKNK1 (MAPK interacting serine/threonine kinase 1)
- MTERF3 (mitochondrial transcription termination factor 3)
- MYC (MYC proto-oncogene, bHLH transcription factor)
- NACC2 (NACC family member 2)
- NEIL3 (nei like DNA glycosylase 3)
- NEO1 (neogenin 1)
- NFKBIA (NFKB inhibitor alpha)
- NR1H3 (nuclear receptor subfamily 1 group H member 3)
- NRIP1 (nuclear receptor interacting protein 1)
- PCF11 (PCF11 cleavage and polyadenylation factor subunit)
- PLK2 (polo like kinase 2)
- PMS1 (PMS1 homolog 1, mismatch repair system component)
- POLE2 (DNA polymerase epsilon 2, accessory subunit)
- POLR1G (RNA polymerase I subunit G)
- PRKCD (protein kinase C delta)
- RBM14 (RNA binding motif protein 14)
- RBM4B (RNA binding motif protein 4B)
- RDH14 (retinol dehydrogenase 14)
- RGL2 (ral guanine nucleotide dissociation stimulator like 2)
- RGS16 (regulator of G protein signaling 16)
- RHBDF2 (rhomboid 5 homolog 2)
- RIPK4 (receptor interacting serine/threonine kinase 4)
- RPP25 (ribonuclease P/MRP subunit p25)
- RRS1 (regulator of ribosome synthesis 1)
- SACS (sacsin molecular chaperone)
- SALL2 (spalt like transcription factor 2)
- SCO2 (synthesis of cytochrome C oxidase 2)
- SEMA4C (semaphorin 4C)
- SETD6 (SET domain containing 6, protein lysine methyltransferase)
- SETMAR (SET and mariner transposase domain methyltransferase)
- SH2B2 (SH2B adaptor protein 2)
- SHPK (sedoheptulokinase)
- SIGIRR (single Ig and TIR domain containing)
- SLC16A6 (solute carrier family 16 member 6)
- SLC25A20 (solute carrier family 25 member 20)
- SLC25A28 (solute carrier family 25 member 28)
- SLC37A1 (solute carrier family 37 member 1)
- SMAD7 (SMAD family member 7)
- SMAGP (small cell adhesion glycoprotein)
- SMARCAL1 (SNF2 related chromatin remodeling annealing helicase 1)
- SP140L (SP140 like nuclear body protein)
- SPAG1 (sperm associated antigen 1)
- SPATA2L (spermatogenesis associated 2 like)
- ST3GAL1 (ST3 beta-galactoside alpha-2,3-sialyltransferase 1)
- TBC1D31 (TBC1 domain family member 31)
- TDRD7 (tudor domain containing 7)
- TERF2 (telomeric repeat binding factor 2)
- TFRC (transferrin receptor)
- TMEM131L (transmembrane 131 like)
- TOE1 (target of EGR1, exonuclease)
- TRAPPC12 (trafficking protein particle complex subunit 12)
- TUT7 (terminal uridylyl transferase 7)
- URM1 (ubiquitin related modifier 1)
- VPS54 (VPS54 subunit of GARP complex)
- ZFP36 (ZFP36 zinc finger CCCH-type)
- ZNF672 (zinc finger protein 672)
- ZNF787 (zinc finger protein 787)
- ZXDC (ZXD family zinc finger C)
